Gene list: Asciminib_COLO 205
Species: Homo sapiens
Database: Harmonizome dataset Tahoe Therapeutics Tahoe 100M Perturbation Atlas
Description: Asciminib perturbation in COLO 205 cell line (Tahoe Therapeutics)
Set type: drug perturbation
Association: gene-drug perturbation associations by differential expression of gene following drug perturbation
Measurement: gene expression by RNA-seq

Increased expression (100):
- FNDC3B (fibronectin type III domain containing 3B)
- P4HA1 (prolyl 4-hydroxylase subunit alpha 1)
- N4BP2L2 (NEDD4 binding protein 2 like 2)
- ERRFI1 (ERBB receptor feedback inhibitor 1)
- DSCAM (DS cell adhesion molecule)
- TXNIP (thioredoxin interacting protein)
- ERO1A (endoplasmic reticulum oxidoreductase 1 alpha)
- GBE1 (1,4-alpha-glucan branching enzyme 1)
- UBR2 (ubiquitin protein ligase E3 component n-recognin 2)
- EIF4A2 (eukaryotic translation initiation factor 4A2)
- SLC2A1 (solute carrier family 2 member 1)
- VEGFA (vascular endothelial growth factor A)
- COG6 (component of oligomeric golgi complex 6)
- NFAT5 (nuclear factor of activated T cells 5)
- RNF149 (ring finger protein 149)
- INTS6 (integrator complex subunit 6)
- BNIP3L (BCL2 interacting protein 3 like)
- AREG (amphiregulin)
- BIRC6 (baculoviral IAP repeat containing 6)
- PLSCR2 (phospholipid scramblase 2)
- CTNNA1 (catenin alpha 1)
- TM4SF19 (transmembrane 4 L six family member 19)
- AKAP13 (A-kinase anchoring protein 13)
- HELZ (helicase with zinc finger)
- KIF16B (kinesin family member 16B)
- TTC3 (tetratricopeptide repeat domain 3)
- ITCH (itchy E3 ubiquitin protein ligase)
- YWHAZ (tyrosine 3-monooxygenase/tryptophan 5-monooxygenase activation protein zeta)
- USPL1 (ubiquitin specific peptidase like 1)
- GNPDA1 (glucosamine-6-phosphate deaminase 1)
- PADI1 (peptidyl arginine deiminase 1)
- SF3B1 (splicing factor 3b subunit 1)
- MCL1 (MCL1 apoptosis regulator, BCL2 family member)
- TSC22D2 (TSC22 domain family member 2)
- GOLGA2 (golgin A2)
- PCBP2 (poly(rC) binding protein 2)
- DIS3 (DIS3 exosome endoribonuclease and 3'-5' exoribonuclease)
- HNRNPA1 (heterogeneous nuclear ribonucleoprotein A1)
- HIVEP3 (HIVEP zinc finger 3)
- ZNF451 (zinc finger protein 451)
- HPCAL1 (hippocalcin like 1)
- IGFBP3 (insulin like growth factor binding protein 3)
- HBS1L (HBS1 like translational GTPase)
- B3GNT5 (UDP-GlcNAc:betaGal beta-1,3-N-acetylglucosaminyltransferase 5)
- TM9SF3 (transmembrane 9 superfamily member 3)
- ARRDC3 (arrestin domain containing 3)
- HSPA9 (heat shock protein family A (Hsp70) member 9)
- PDK3 (pyruvate dehydrogenase kinase 3)
- PKM (pyruvate kinase M1/2)
- PFKP (phosphofructokinase, platelet)
- KDM6A (lysine demethylase 6A)
- PACSIN2 (protein kinase C and casein kinase substrate in neurons 2)
- SMAD3 (SMAD family member 3)
- COG5 (component of oligomeric golgi complex 5)
- HSP90AB1 (heat shock protein 90 alpha family class B member 1)
- B4GALT5 (beta-1,4-galactosyltransferase 5)
- GOSR2 (golgi SNAP receptor complex member 2)
- UBA6 (ubiquitin like modifier activating enzyme 6)
- RAB1A (RAB1A, member RAS oncogene family)
- ENO2 (enolase 2)
- MATR3 (matrin 3)
- PFKFB3 (6-phosphofructo-2-kinase/fructose-2,6-biphosphatase 3)
- EIF2AK3 (eukaryotic translation initiation factor 2 alpha kinase 3)
- BRD4 (bromodomain containing 4)
- EIF4B (eukaryotic translation initiation factor 4B)
- EREG (epiregulin)
- MAP2K1 (mitogen-activated protein kinase kinase 1)
- RBCK1 (RANBP2-type and C3HC4-type zinc finger containing 1)
- ZFP36L1 (ZFP36 like 1 zinc finger CCCH-type)
- KHDC4 (KH domain containing 4, pre-mRNA splicing factor)
- VMP1 (vacuole membrane protein 1)
- RALGPS2 (Ral GEF with PH domain and SH3 binding motif 2)
- PPP1R15A (protein phosphatase 1 regulatory subunit 15A)
- GPR107 (G protein-coupled receptor 107)
- NDEL1 (nudE neurodevelopment protein 1 like 1)
- TSC22D1 (TSC22 domain family member 1)
- RNF145 (ring finger protein 145)
- PGK1 (phosphoglycerate kinase 1)
- ADAM17 (ADAM metallopeptidase domain 17)
- COPA (coat protein complex I subunit alpha)
- NFE2L1 (NFE2 like bZIP transcription factor 1)
- RAB6A (RAB6A, member RAS oncogene family)
- SUCO (SUN domain containing ossification factor)
- BRD2 (bromodomain containing 2)
- PDXDC1 (pyridoxal dependent decarboxylase domain containing 1)
- FNIP1 (folliculin interacting protein 1)
- RAD23B (RAD23 nucleotide excision repair protein B)
- RCOR1 (REST corepressor 1)
- GFPT1 (glutamine--fructose-6-phosphate transaminase 1)
- PTEN (phosphatase and tensin homolog)
- PRSS22 (serine protease 22)
- ENO1 (enolase 1)
- RPRD2 (regulation of nuclear pre-mRNA domain containing 2)
- NEDD9 (neural precursor cell expressed, developmentally down-regulated 9)
- MYL6 (myosin light chain 6)
- ZNF160 (zinc finger protein 160)
- CANX (calnexin)
- PHC3 (polyhomeotic homolog 3)
- SREBF2 (sterol regulatory element binding transcription factor 2)
- TNRC6A (trinucleotide repeat containing adaptor 6A)

Decreased expression (100):
- EPSTI1 (epithelial stromal interaction 1)
- STAT1 (signal transducer and activator of transcription 1)
- LMO7 (LIM domain 7)
- PARP14 (poly(ADP-ribose) polymerase family member 14)
- TPT1 (tumor protein, translationally-controlled 1)
- RUNX1 (RUNX family transcription factor 1)
- SNTB1 (syntrophin beta 1)
- SPATA13 (spermatogenesis associated 13)
- EPHB2 (EPH receptor B2)
- CHST11 (carbohydrate sulfotransferase 11)
- SLC12A2 (solute carrier family 12 member 2)
- RIGI (RNA sensor RIG-I)
- RHOBTB3 (Rho related BTB domain containing 3)
- PLSCR1 (phospholipid scramblase 1)
- MX2 (MX dynamin like GTPase 2)
- XAF1 (XIAP associated factor 1)
- RABGAP1L (RAB GTPase activating protein 1 like)
- B2M (beta-2-microglobulin)
- PTMA (prothymosin alpha)
- GCLC (glutamate-cysteine ligase catalytic subunit)
- MX1 (MX dynamin like GTPase 1)
- ZMYND8 (zinc finger MYND-type containing 8)
- RRBP1 (ribosome binding protein 1)
- IFI6 (interferon alpha inducible protein 6)
- RNF213 (ring finger protein 213)
- EXT1 (exostosin glycosyltransferase 1)
- HLA-B (major histocompatibility complex, class I, B)
- TMC5 (transmembrane channel like 5)
- SYNE2 (spectrin repeat containing nuclear envelope protein 2)
- GAPDH (glyceraldehyde-3-phosphate dehydrogenase)
- SPTBN1 (spectrin beta, non-erythrocytic 1)
- ZBTB20 (zinc finger and BTB domain containing 20)
- LCN2 (lipocalin 2)
- H1-0 (H1.0 linker histone)
- PARP4 (poly(ADP-ribose) polymerase family member 4)
- SQSTM1 (sequestosome 1)
- FOXP1 (forkhead box P1)
- SP100 (SP100 nuclear body protein)
- MACC1 (MET transcriptional regulator MACC1)
- MYO1E (myosin IE)
- ATP11A (ATPase phospholipid transporting 11A)
- GMDS (GDP-mannose 4,6-dehydratase)
- NCKAP5 (NCK associated protein 5)
- ITGA6 (integrin subunit alpha 6)
- JUN (Jun proto-oncogene, AP-1 transcription factor subunit)
- NKD1 (NKD inhibitor of Wnt signaling pathway 1)
- HSP90B1 (heat shock protein 90 beta family member 1)
- NAALADL2 (N-acetylated alpha-linked acidic dipeptidase like 2)
- MECOM (MDS1 and EVI1 complex locus)
- ARHGAP26 (Rho GTPase activating protein 26)
- IFIT3 (interferon induced protein with tetratricopeptide repeats 3)
- EIF2AK2 (eukaryotic translation initiation factor 2 alpha kinase 2)
- IFI27 (interferon alpha inducible protein 27)
- OAS1 (2'-5'-oligoadenylate synthetase 1)
- RPL7L1 (ribosomal protein L7 like 1)
- KIAA1217 (KIAA1217)
- MEIS2 (Meis homeobox 2)
- PMP22 (peripheral myelin protein 22)
- PAN3 (poly(A) specific ribonuclease subunit PAN3)
- IRF1 (interferon regulatory factor 1)
- ETV6 (ETS variant transcription factor 6)
- PERP (p53 apoptosis effector related to PMP22)
- MAP3K5 (mitogen-activated protein kinase kinase kinase 5)
- HDAC4 (histone deacetylase 4)
- MPHOSPH8 (M-phase phosphoprotein 8)
- TMEM62 (transmembrane protein 62)
- LOC102724023 (glutamine amidotransferase class 1 domain containing 3B)
- SPATS2L (spermatogenesis associated serine rich 2 like)
- C6orf132 (chromosome 6 open reading frame 132)
- TRIM2 (tripartite motif containing 2)
- HLA-C (major histocompatibility complex, class I, C)
- NCOA7 (nuclear receptor coactivator 7)
- HLA-E (major histocompatibility complex, class I, E)
- FMN1 (formin 1)
- SLC38A1 (solute carrier family 38 member 1)
- PDE4D (phosphodiesterase 4D)
- ARHGEF38 (Rho guanine nucleotide exchange factor 38)
- EPS8 (EGFR pathway substrate 8, signaling adaptor)
- PLCB1 (phospholipase C beta 1)
- SCD (stearoyl-CoA desaturase)
- STAT3 (signal transducer and activator of transcription 3)
- PARP9 (poly(ADP-ribose) polymerase family member 9)
- EZR (ezrin)
- ERC2 (ELKS/RAB6-interacting/CAST family member 2)
- ABLIM1 (actin binding LIM protein 1)
- IFIH1 (interferon induced with helicase C domain 1)
- BRCA2 (BRCA2 DNA repair associated)
- MKI67 (marker of proliferation Ki-67)
- ANKHD1 (ankyrin repeat and KH domain containing 1)
- NFKBIZ (NFKB inhibitor zeta)
- UGGT2 (UDP-glucose glycoprotein glucosyltransferase 2)
- ABHD2 (abhydrolase domain containing 2, acylglycerol lipase)
- PATJ (PATJ crumbs cell polarity complex component)
- VCL (vinculin)
- SLC2A12 (solute carrier family 2 member 12)
- ELOF1 (elongation factor 1)
- ELF3 (E74 like ETS transcription factor 3)
- MSI2 (musashi RNA binding protein 2)
- ATP10B (ATPase phospholipid transporting 10B (putative))
- HSPA5 (heat shock protein family A (Hsp70) member 5)
